Organism: Homo sapiens
Source: Enrichr library L1000 Kinase and GPCR Perturbations
Set type: genes differentially expressed after knockdown, knockout, mutation or overexpression of the named gene
Resource: https://clue.io/

Up-regulated or higher (300):
TBC1D22B, SMAD5-AS1, TUBA1B, GRIK5, LILRA1, POU2F2, GCKR, ROM1, RPS10, RPL3, SLC6A11, SLC6A5, CDC14A, ID2B, TAS2R10, EXD3, SAMD4B, ANO2, PDZD7, ATRX, VPS53, KCNA6, DNAJC28, TUB, CIITA,
OR7C1, SPATS2L, PIN1P1, SPTLC3, GRIK1, LOC57399, MC2R, PHAF1, TPT1, ATP2B3, KCND1, CCR3, SRPX2, GSTT4, CROCCP3, NPY6RP, WNT2B, HTR4, SLC30A9, NDUFB6, PROZ, POU3F4, UBQLN3, RGS14, RPL24,
DEF8, CHPF2, STX11, RFX3, REEP2, FAM3A, FAM120A, CNOT4, TIGD6, DNAJC4, NOX3, CACNA1B, CCL25, PPP4R2, FAM182B, CHRNA10, KAT2A, EPS15L1, SDK2, SPAG4, COL4A3, AGRP, SPP1, CATR1, CELA2B,
THPO, FOXB1, HNRNPDL, EFCAB6, TNXB, SNX1, ESPN, CHRNA4, AMBRA1, DUSP21, IGLV6-57, MMP25, ZNF550, TRADD, TECTA, TSNAXIP1, PPP4R4, ALX4, RPL10, C3orf18, ZFTRAF1, FLJ11292, MYCNOS, RPL13A, ENSA,
RREB1, DMP1, HRH2, MATN1, DELEC1, ZCCHC14, LYPLA2, DFFB, RARB, CCL22, DPH5, KIR3DX1, DUX4L8, CERNA1, CDH8, KRTAP2-4, MGC4859, DIS3, AVPR2, WNK1, FCGR1A, HMGA2, MAPK8IP3, HOXA2, ADAMTS8,
DRD5, IQSEC3, RCVRN, PWP1, RPS19, B9D2, ZFHX2, RPS14, P2RX6, RPL7A, MSH4, MED25, AFDN, ADAM11, POFUT2, RPL41, IVNS1ABP, CACNA1G, SLC25A30, CHMP5, NDST1, UBTD1, SLC18A3, NPAS1, NKRF,
KLK15, IQCK, DOC2A, PRPF40A, MAPKAPK5-AS1, CYP2R1, GPSM3, GAL3ST1, TULP1, SCNN1D, EFHC2, APOO, TUBA8, CCT8, KRTAP1-3, N4BP3, MEF2D, AFG2B, NCKIPSD, IGHA1, IZUMO4, GEMIN7, ANKMY1, UBXN1, TAAR5,
B3GALT1, EFR3B, KRTAP9-9, CRYBB2, ZNF710, RPL29, OR51E2, CCDC40, RPS18, THRA, DMPK, PKNOX1, APC2, CALCR, GNB3, ZNF80, IFT88, RPL12, OR3A1, NRL, HOXA3, ERN1, LRIT1, URB1, PREX2,
NR2E3, CUL7, PKD1L1-AS1, CFAP410, AIRE, OR1E1, CACNA1F, FBXL8, B4GALT7, NAA80, HCRT, MEAK7, PDE1C, LRRC23, CYRIB, HLA-DOA, LOC100130741, GNAT1, HEXA-AS1, MRTFA, CFAP43, PLPPR3, IGHV5-78, TAOK2, RPL23A,
RFX2, NEUROG3, FOXD2, PCDHGB6, ESRRA, CABP5, LOC100507164, MRNIP, DNAI7, C5AR2, RPL32, RPL27, CHAT, KCNJ5, HNF1A, PPEF2, RARS1, KIAA1654, LRCH4, RPL17, LOC51145, COX16, CHRNG, ELAC1, SLC12A4,
H4C13, IFNA2, SLC16A8, SCN7A, B9D1, TNNI3K, OMP, SETD4, CPNE3, PRMT8, NMUR1, GABRB2, TAF12, NLGN3, OTUD4, MZF1, IGF2R, MIP, ASTN1, P2RX2, RUSC2, DGCR11, SENP6, LRRC37BP1, CEP104,
GDF5, RBM28, HOXA6, GRIN2C, VCPIP1, H2BC17, BTG4, GPR85, CCT8L2, B3GAT3, FBXL5, LRRC36, KRTAP4-7, UCP1, ABCG4, PHF7, CTPS2, DYNC2I1, TACR1, KCNC3, SLC35A2, FN3K, MAGIX, MYBPC3, CTAGE11P

Down-regulated or lower (300):
ACAP2, ACTG1, ADAM20, ADAM3A, ADAMTS2, AGL, AIP, AKIRIN2-AS1, ALDH8A1, ALKBH4, AMH, ANKRD2, ARHGAP1, ATAD5, ATF7, ATG10, ATP5MC2, ATXN8OS, BMP8B, BRD7P3, C10orf88, C2CD5, CACNA1S, CACTIN, CAPN11,
CARD14, CBX2, CDKAL1, CENPO, CENPQ, CEP41, CEP97, CHAF1A, CHMP4A, CHRM2, CHRNA6, CNGB1, CNGB3, CNOT9, CNTN5, COL19A1, CPEB3, CRHR2, CRYBB3, CSNK1G1, CYP4A22, DCHS2, DDX23, DIO3, DLG3,
DLGAP1, DMAC2L, DMC1, DNA2, DZIP1, E2F1, EDN1, EGLN2, EIF4EBP2, ELK4, EMX1, EPB41, EPCIP, EPM2A, EPO, ETV3, EXOC6B, FAM13C, FAM204A, FAM224A, FANCC, FANCE, FASTKD4, FCN2, FGF16,
FOXRED2, FTL, GABRA3, GABRR1, GDAP2, GDF15, GNAT2, GNPDA1, GP6, GPATCH4, GPR31, GRIP1, GRM8, GRN, GSN-AS1, GSTP1, GTF2E2, GUCA1B, GUCY2D, HAUS5, HBB, HCRTR1, HIF1AN, HIGD2A, HLA-DQB2,
HLA-DRB4, HMGB1, HOXB8, HOXC11, HOXD13, HRH3, HSPA8, HSPBAP1, HTR2A, HUS1, ICMT, IFNA10, IFNA7, IFNW1, IGH, IGHG1, INHBC, INTS7, KANSL1L, KCNC4, KCNJ1, KCNJ9, KCNV1, KEAP1, KIF20B,
KLHL20, KLHL28, KRT37, KRT76, KRT84, LAD1, LBX1, LCOR, LDB3, LLPH, LMOD1, LOC100129648, LOC100131825, LOC100288594, LOC730227, LPA, LPAR2, LRRN2, MAP4K5, MAST2, MDC1, MFSD11, MGAT5, MGC2889, MICU1,
MIER2, MOBP, MON2, MOSPD3, MRPL41, MS4A2, MSLN, MTNR1A, MTNR1B, MYL3, MYOD1, NAA50, NAGPA, NAV2, NEFL, NF2, NOD2, NPAT, NPHS2, NPY, NR1H2, NSD3, NUP85, NUP88, OCLM,
OR10H1, OR12D3, OR2B6, OR2C1, ORC6, OVOL2, PAK1, PAX1, PAX9, PCDHB1, PCDHGB5, PEX5L, PLAAT2, POLQ, POU2F3, PPIA, PPP1R3A, PPP6R1, PPY2P, PRDM16, PRIM2, PRO2012, PRR34, PRY, PSG11,
PXN, RAB7A, RADX, RAP2B, RBM19, RBMY2FP, RBP3, RCAN3, RECQL5, RGS6, RIMS1, RNF185, RPL9, RPS15A, RPS29, RPS3A, RTCA, RUBCN, SAA3P, SAP30BP, SCARA3, SCIN, SERPINB13, SGCD, SHMT1,
SKA1, SLC12A3, SLC16A4, SLC19A4P, SLC22A2, SLC22A6, SLC22A8, SLC34A1, SLC44A1, SLC5A6, SLC67A2, SLC7A4, SLC7A8, SLCO5A1, SLIT1, SMIM2, SNW1, SNX29, SORT1, SP2, SPIDR, SPR, SPTBN2, STAMBPL1, STK25,
SUV39H2, TACSTD2, TAOK3, TAS2R13, TAS2R16, TAS2R4, TAS2R7, TBL1Y, TBX2, TBX5, TEF, TFDP3, TIMELESS, TLL2, TM9SF3, TMCO1, TMEM254, TP63, TRAV8-3, TRHR, TRPC3, TRPC7, TTC22, TTI2, TTTY2,
TUBAL3, ULK4, UPK1A, USP2, USP22, WDR76, YJU2, YWHAH-AS1, ZCCHC4, ZDHHC6, ZKSCAN1, ZNF132, ZNF221, ZNF273, ZNF287, ZNF324B, ZNF362, ZNF44, ZNF471, ZNF484, ZNF675, ZNF695, ZNF696, ZNF770, ZNHIT1

Gene set: NR1H2 knockdown 96h MCF7
